Organism: Homo sapiens
Source: KnockTF
Method: differential expression after knockdown or knockout of a transcription factor or cofactor; direction is not given

Most changed genes, in the source's order (500):
VAMP3 CYP24A1 TNFRSF11B MMP13 MMP1 DDHD2 COXFA4L3 PTPMT1 SLPI BANF1 GPNMB PIR GPAM ZNF273 FAH CDK8 KAT2B LCOR MAP3K20 CSGALNACT1 KIAA1191 GJA1 GALNT7 TRIB2 CCDC83
B3GLCT PDIA4 ZNF204P GPX3 MTFMT EIF4EBP2 DPY30 AIDA KBTBD6 BOD1 MAP1B SLK UBA6 KRT37 GABPB2 ERCC5 CALU SMIM29 WIPI1 ZNF43 RCN1 KRT32 SENP2 ARHGEF26 GNAQ
DYNLT3 BLNK NANOS1 ZNF367 GPX8 ZNF146 LONP1 WWTR1 G3BP2 SNRNP25 C12orf75 INHBE IGFBP3 TP53I3 SACS DICER1 PRRG1 PALLD VSIG10L KRTAP4-1 MIGA1 ARRDC3 C1D QPCT TIMP2
SOD2 IFITM1 GRHL3 RAP1B ZNF468 MT1F IFTAP SEMA5A HCG11 PLA2G12A LAMB3 NUPR1 TMEM65 SPRR1B TRIM9 CASTOR2 ZNF253 DUSP6 ARL2BP SBK1 TDG ESYT2 GABPB1 TUBA4A HACE1
ABCB10 KRT6A PRSS30P PGM2 ASH1L TMEM121 IMPA2 SHISA2 MAP3K5 DENND4B RELB ANXA1 PRLR GOLT1A TRMT112 DUSP13B CCDC47 ISOC1 ZHX1 EIF3J LHX2 KRTDAP CAMK2N1 ODAD3 BFSP1
CHPF SERPINB5 ERLIN1 TNRC6B MPZL2 MRPL15 SAMTOR KPNA5 BORCS7 KLHL12 CAPN8 VTCN1 WDR83 ZNF117 UHRF1 CDK5 WDCP MAGEH1 ZNF141 RCC2 FBXO27 TET1 RPP40 APLP2 ZNF680
CPOX HSD17B11 C12orf57 LYSMD3 CCDC121 RBPJ SHC4 TRUB2 ATP6V0A4 ZNF512B CDC26 RABGGTB PIH1D1 IFIT1 CRIP1 TMEM154 ANKRD22 SOCS7 TBPL1 SCG2 CD8A STC1 LSM5 SLC2A10 KRT16
MBTPS1 TMEM208 H1-0 GCA SLC9A6 NEURL1B DSCAM INSIG1 PROCR MAPK8 CLIC3 SYNGR3 LYPD1 GNPAT GSTM4 UGCG ZNF100 CAV2 TNFSF13 SBSN MLEC SLC25A39 SH3D19 JAG1 CLNS1A
FREM2 REEP3 FIBCD1 TNFRSF21 CERK SYTL1 MT2A FAM32A LUC7L2 TYW1 TRIL CSTA TMEM45A AP1S3 LOC730101 STX12 ELL2 MPND CDK2AP1 SMAP1 SKI TH FOXO1 S100P ADGRF4
MALL LRRC8B GDPD1 EIF5A2 WDR24 CAPG FKBP10 ZCCHC9 PDZK1 TSPAN4 SYNPO2 MIB1 ARNT2 MINDY2 BST2 THAP1 SHLD2 GFRA2 ORC1 BMPR2 CTHRC1 UXS1 PTP4A1 OSBPL1A CYB5R3
ZNF516 HMCN1 KIAA1549 SELENOM CCNA1 CNOT6 STMN3 TXNDC12 CDH24 TTC39B S100A2 POLR3G COMMD8 GOLGA7B ARL8B LRRC57 TMCC1 PPP2R5E UBE2QL1 FAM169A STMN1 RTN3 GSTM1 RRAGB UBE2V2
CYRIB S100A4 PCP4 LRIG3 RABIF HSPA2 BBS7 C9orf152 ZNF423 G2E3 PNKP FOLR1 ZNF600 HAS3 GPR155 GNGT1 ALPK3 ID3 DHFR PCOLCE2 NRBF2 ZNF33B DDAH1 GPR87 LONRF2
GAD1 DOCK11 PRRT3 BEX2 DNAJA1 CA2 GFUS EPB41L1 IRF9 MICB MEX3B TASP1 SS18L1 ITGA3 SH3KBP1 CRISP3 CAB39L PPP1R14C BMAL1 SESTD1 LONRF1 HOMER3 HSP90AA1 FAM110C UBLCP1
CLDN12 ATG2A DAP KAT5 MIF4GD TC2N PLEKHO1 SEC62 PM20D2 MATN3 AKR1B10 MAD2L1 ANP32A CEACAM6 APH1B HTR2C FURIN GRHL2 TMEM231 SKP2 CLDN1 WDR1 MACC1 RABAC1 DPYSL2
PHLDA1 MTG1 AOPEP MGAT4B RAB5B FBXW5 F3 FLNA VTI1B TSEN15 IFITM3 REX1BD ABHD14B PLAC1 MOSPD2 CFL2 AKIRIN1 ELOVL2 PRDX4 KRT81 SLC31A1 PKIB DUT LAMB1 MTPN
GSTM2 MCOLN1 BTG2 ADGRE5 ASF1B HEY1 PAPSS2 CWC15 LGALS3BP DLG5 SYK AHNAK2 RASA1 TBCCD1 TPK1 USP53 HINT2 MEX3D RRP15 TLCD4 SLC7A6 COL9A3 ASAP1 MT1H PLAUR
PGM1 ANKRD44 AFAP1L2 DNAJC12 TTPAL S100A9 AMFR MYO5C GNPNAT1 MAF1 KIF13B SFXN4 FBXL17 CASK IL4R OXCT1 GDPD3 INTU PPP3CA NUDT14 PRR13 SMURF2 TTC1 CNFN URB2
ST20-AS1 RAB27A SGK1 DPH5 GLOD4 PER2 MRPL19 ZNF571 TMEM192 PAK6 TSPAN5 RETSAT C12orf56 TRIP4 ZNF765 C11orf96 HPDL CDV3 SDC1 GSPT1 CALB2 FASTKD1 RPS6KA1 CCDC6 YBX1
ZBTB41 ADD3 XRCC4 NRTN ZNF30 SNX13 SNAP25 RMND5A ATP9A CLTB ZNF706 LIN7A RBPMS2 NDST4 NEU1 KLF7 TCN1 HSD17B6 ZBTB25 CEP68 RAB36 YIPF2 DOCK10 WARS1 HDGFL2
VDR CABYR SIDT1 CCND3 IRAK1BP1 SELENOT MND1 IGSF5 KIF26A SREK1IP1 MYBL2 EOMES SEC24C SGSH TXNIP DNMT3B CEACAM5 RFC5 RFC2 ISG15 TMX1 ZNF623 CPEB4 INHA STAU1

Perturbed factor: RUNX2 (DataSet_01_62)
